Organism: Rattus norvegicus
Source: Enrichr library DrugMatrix
Set type: genes differentially expressed in rat or human cells and tissues after a compound
Resource: https://ntp.niehs.nih.gov/drugmatrix/

Up-regulated or higher (298):
Abcb11, Abcb6, Abcc6, Abtb1, Acaa1b, Acaa2, Acad8, Acads, Acox2, Acp2, Acsl4, Ahcy, Ak3, Akr1a1, Akr7a3, Alcam, Ap2m1, Apcs, Apeh, Apoa2, Apoe, Arpin, Asgr1, Asgr2, Atp6ap2,
Atp6v0b, Azgp1, Baat, Bckdhb, Bnip3l, Bri3, Bsg, Btbd2, C13h1orf115, C1qbp, C5h1orf50, C9, Camk1, Cavin3, Cd14, Cenatac, Churc1, Cisd1, Cisd3, Clk4, Clns1a, Clpp, Clu, Cmbl, Cnot10,
Cnppd1, Cog2, Col18a1, Comt, Comtd1, Cope, Cops4, Cops9, Copz1, Copz2, Cpb2, Cpn1, Csad, Ctdsp1, Ctsf, Ctsl, Cyp2a2, Cyp2c22, Cyp2c6, Cyp3a23-3a1, Dcxr, Ddc, Depp1, Dhrs1, Dhrs11,
Dhrs3, Diaph1, Dis3l, Dnajc15, Uox, Dpp4, Dram2, Dus1l, Dynll2, Echdc2, Eef2, Eif2s1, Eif4ebp1, Eif5, Emc10, Emc3, Ephx1, Etf1, Exosc4, Exosc5, F5, Fahd2a, Fam98a, Fbxo9, Fbxw5,
Fcf1, Fcgrt, Fcna, Fmc1, Fmo5, Ftcd, Furin, Gadd45gip1, Gamt, Gda, Glyatl2, Gmppa, Grhpr, Gsta2, Gstm1, Gstt1, Gstt3, Guk1, Haao, Hexa, Hp, Hpn, Hrg, Hsd17b2, HSD3B,
Hsd3b7, Ip6k1, Ipo7, Isoc2b, Isyna1, Itih3, Itpa, Jade1, Jagn1, Jtb, Kdelr1, Khk, Pnp, Lamp1, Lamtor2, Lcat, Ldhd, Lias, Macrod1, Man2c1, Masp2, Mat1a, Mat2b, Med25, Mgat4b,
Mgmt, Mpp1, Mpst, Mrpl14, Mrpl28, Mrpl52, Mrpl9, Mrps12, Mrps23, Mrps24, Mrps33, Msrb1, Mst1, Mtarc1, Mtarc2, Mvk, Nae1, Nap1l4, Naxd, Naxe, Ncln, Ndufb10, Ndufb8, Ndufs7, Nedd8,
Nit1, Nit2, Nme3, Npc2, Ntmt1, Nudt16l1, Nupr1, Orm1, Osgin1, Pbld1, Pccb, Pdrg1, Pecr, Pfdn1, Pfdn5, Pgam1, Pgap2, Pgls, Pigr, Pitpnb, Plbd2, Plcg1, Plin3, Pmpca, Pold4,
Pop5, Ppie, Ppp1r14a, Prdx4, Psmb7, Psmc2, Psmd2, Psmd3, Psmd5, Psme1, Psme4, Rab11a, Rab17, Rab29, Rack1, Rarres2, Rbks, Rbpms2, Reep6, Retsat, Rex1bd, Rexo2, RGD1564906, Rhog, Rnd2,
Rnpep, Rpl12, Rpl29, Rps10, Rps15, Rps19, Sae1, Sar1b, Sars1, Sdhb, Selenbp1, Selenof, Selenow, Serpina10, Serpina11, Serpina3m, Serpina3n, Serping1, Slc10a1, Slc22a1, Slc22a18, Slc22a7, Slc39a4, Slco2b1, Sparc,
Sptlc1, St3gal6, Stap2, Stard10, Stat2, Stat3, Stbd1, Stx5, Tfam, Thap3, Timm13, Tmed7, Tmem134, Tmem147, Tmem14c, Tmem176a, Tmem205, Tmem223, Tmem256, Tmem50a, Tmem97, Tmt1a, Tnfsf12, Tprg1l, Tpsb2,
Trappc2l, Trappc5, Trappc6a, Trim28, Tst, Ttn, Txndc15, Ube2l6, Ugt2b15, Uqcc2, Urah, Urm1, Urod, Use1, Usp18, Usp3, Usp5, Vdac2, Vps25, Wfdc2, Xylb, Yipf1, Zdhhc16

Down-regulated or lower (302):
Aadac, Aadat, Acadm, Acadvl, Acly, Acox1, Acsl1, Acta2, Adh1c, Adi1, Adora3, Adtrp, Auh, Akr1c14, Akr1d1, Alb, Aldh3a2, Aldh6a1, Amfr, Ang, Apoa5, Apoc1, Araf, Arf4, As3mt,
Tat, Atp5f1a, Atp5f1c, Atp5mc1, Atp5mf, Atp5pb, Atp5po, Atp6v1c1, Avpr1a, Bcap31, Bkgd, Bola1, Btf3, Btg2, Bzw1, C2, C3, C4bpb, Ca3, Calm2, Cand1, Canx, Cbs, Ccdc47, Ccl6,
Cd63, Cd74, Cdc50a, Cdh1, Cdo1, Cept1, Cfi, Chpt1, Cideb, Clpx, Clta, Cltc, Cox5a, Cox7b, Creld2, Crem, Crot, Csrp1, Cth, Ctsc, Cycs, Cyp1a2, Cyp2c11, Cyp2e1, Cyp4f6,
Ddx50, Dhtkd1, Dnaja2, Dnajc3, Dpyd, Dstn, Ebpl, Eef1b2, Ehhadh, Enpep, Enpp3, Esd, Etfb, Fabp1, Fads1, Fam162a, Fasn, Fastkd2, Fbp1, Fetub, Fgb, Fh, Fth1, G0s2, G6pc1,
Gbe1, Gc, Gck, Gckr, Gdi2, Gk, Glod5, Gls2, Glul, Gnmt, Gnpnat1, Gsta3, Hacl1, Hal, Hao2, Havcr1, Hibadh, Hmga2, Hmgn1, Hnrnpk, Hprt1, Hsbp1, Hsd17b6, Hspa5, Hspa8,
Hspe1, Ibsp, Icam1, Idh3g, Insig2, Isca2, Ivd, Kank1, Kcna2, Kdelr2, Kmo, Kynu, Lamp2, Larp4b, Ldha, Ldhal1, Lipc, LOC120101643, LOC120102456, LOC498277, LOC685548, Lrp1, Lypla1, Mal2, Manf,
Map2k1, Map2k5, Marchf6, Mavs, Mdh2, Mgat3, Mpc1, Mrfap1, Mrpl27, Mrpl41, Mrps35, Mtch2, Mtx2, Ndufb11, Ndufb5, Ndufb7, Ndufs2, Ndufv2, Nipsnap3a, Nlgn2, Nme2, Npm1, Nrep, Nsdhl, Nudt4,
Nudt7, Otc, P4hb, Pabir1, Pah, Papss2, Park7, Pcbp1, Pck1, Pdia3, Pdia4, Pdia5, Pemt, Perp, Pgk1, Pgrmc1, Pklr, Pnrc1, Pon2, Popdc2, Ppa1, Ppif, Ppp1r3c, Prdx1, Prodh1,
Prodh2, Prph, Psma1, Psma2, Psma4, Psma6, Psmb2, Psmb3, Psmb4, Pts, Pxmp2, Rab5if, Rabep1, Rad23b, Ran, Rbbp7, Rbis, Rbm39, Rbp1, Rcl1, RGD1565889, Rida, Rnase4, Rnf130, Rnf5,
Rpl10, Rpl10a, Rpl32, Rpl39, Rps20, Rps3a, Rps6, Rps8, Rpsa, Rraga, Rrbp1, Sdcbp, Sdhd, Sds, Sec11a, Selenop, Sephs2, Serp1, Serpind1, Sert1, Sigmar1, Slc16a1, Slc25a25, Slc27a2, Slc2a2,
Slc34a2, Slc38a2, Slc40a1, Slpi, Smad5, Smim14, Smpd1, Snrpel1, Snw1, Sod1, Spp2, Srd5a1, Ssr1, Ssr3, Ssx2ip, Stac3, Sub1, Suclg1, Sult1a1, SULT1C1, Sult1e1, Sult2a1, Tacr1, Tardbp, Tbca,
Tceal8, Tfrc, Tgoln2, Timm23, Tm4sf4, Tm9sf2, Tmed2, Tpt1, Tram1, Tsc22d1, Tsku, Tubb4b, Txnip, Ubl3, Ubqln1, Ugp2, Upb1, Uqcrc2, Uqcrh, Uso1, Vdac3, Vegfa, Vmp1, Vps51, Vtn,
Zc3h15-ps3, Zfp36l1

Gene list: Phenobarbital-54 mg/kg in Water-Rat-Liver-5d
